# CPC013 HEPG2 6H-BRD-K80786583-10.0

Organism: Homo sapiens
Source: Enrichr library LINCS L1000 Chem Pert
Set type: genes differentially expressed after treatment with a drug or compound
Resource: https://clue.io/

Up-regulated or higher (90):
AASS, ACTL8, ADAMTS7, ADCY2, ADH5, AK2, AMZ2, ANGPT2, ANP32A, ANP32A-IT1, AQP1, ARAP2, ARHGAP35, ARID5B, ART1, ASGR2, ASRGL1, ATP2B3, AURKA, BATF, BCLAF1, BCR, BRD4, C11orf71, C5,
CACNG5, CALU, CALY, CASP6, CBLL1, CCDC59, CCL25, CDC20, CDC40, CDH3, CDHR1, CEP76, CHD3, CLPX, COL8A2, COLQ, COQ8A, CREB1, CROCC, CYB561, DAP, DGCR11, DSG2, DSP, DYRK1B,
ELK4, ERLIN1, FAIM, FAM13B, FBXL12, FNDC3A, GLUL, GREM2, GTF2E2, HNF4G, HOMER2, IL13RA1, JPT2, JUN, LAP3, LRPAP1, MVB12B, NABP1, NPHP4, NUP62, PCDH7, PKP3, PPP1R7, PRCP, PTK2B,
PWP1, RBM15B, RHOV, SH3BP5, SMNDC1, SORBS3, STAMBP, SYK, TNK2, UGCG, USP14, UTP14A, UTP25, XPNPEP1, YWHAB

Down-regulated or lower (49):
- DNAH3 (dynein axonemal heavy chain 3)
- ASB8 (ankyrin repeat and SOCS box containing 8)
- ALDH18A1 (aldehyde dehydrogenase 18 family member A1)
- H2BC8 (H2B clustered histone 8)
- MYO1F (myosin IF)
- ZNF586 (zinc finger protein 586)
- RPL18 (ribosomal protein L18)
- AKAP17A (A-kinase anchoring protein 17A)
- ENOPH1 (enolase-phosphatase 1)
- TP53BP2 (tumor protein p53 binding protein 2)
- CHST3 (carbohydrate sulfotransferase 3)
- PPP1R14B (protein phosphatase 1 regulatory inhibitor subunit 14B)
- AGGF1 (angiogenic factor with G-patch and FHA domains 1)
- IGFBP2 (insulin like growth factor binding protein 2)
- SPDL1 (spindle apparatus coiled-coil protein 1)
- AURKA (aurora kinase A)
- COPE (coat protein complex I subunit epsilon)
- TIMM10B (translocase of inner mitochondrial membrane 10B)
- NRSN2 (neurensin 2)
- NPEPL1 (aminopeptidase like 1)
- ATP6V0A2 (ATPase H+ transporting V0 subunit a2)
- PKLR (pyruvate kinase L/R)
- PPP2R5D (protein phosphatase 2 regulatory subunit B'delta)
- PIGB (phosphatidylinositol glycan anchor biosynthesis class B)
- REEP4 (receptor accessory protein 4)
- CTNNA1 (catenin alpha 1)
- AFF1 (ALF transcription elongation factor 1)
- WNT7A (Wnt family member 7A)
- WSB2 (WD repeat and SOCS box containing 2)
- ZDHHC6 (zDHHC palmitoyltransferase 6)
- COPB2 (coat protein complex I subunit beta 2)
- CDC16 (cell division cycle 16)
- OR10J1 (olfactory receptor family 10 subfamily J member 1)
- BBIP1 (BBSome interacting protein 1)
- P2RY2 (purinergic receptor P2Y2)
- NRTN (neurturin)
- NQO2 (N-ribosyldihydronicotinamide:quinone dehydrogenase 2)
- EED (embryonic ectoderm development)
- BCL6 (BCL6 transcription repressor)
- PDIA6 (protein disulfide isomerase family A member 6)
- IGFBP1 (insulin like growth factor binding protein 1)
- RPA1 (replication protein A1)
- IQCC (IQ motif containing C)
- RREB1 (ras responsive element binding protein 1)
- IARS2 (isoleucyl-tRNA synthetase 2, mitochondrial)
- C2 (complement C2)
- COL4A3 (collagen type IV alpha 3 chain)
- CORO1A (coronin 1A)
- JMJD7 (jumonji domain containing 7)
